Cell-essential genes in A-549
Homo sapiens, BioGRID ORCS

Genes with a Scaled Bayesian Factor (BF) greater than 0 were identified as fitness genes (hits) for this cell line in this CRISPR screen. The modified BAGEL analysis computed gene-level BFs by the sgRNAs by averaging them instead of summing them. A 5% FDR threshold was used.

Cells: A-549 (Lung Cancer Cell Line)
Setup: Timecourse, 14 Days
Phenotype: cell proliferation
Library: Human CRISPR Library v.1.1 (CRISPRn, knockout, Cas9)
Format: Pool, negative selection
Genes scored: 17995
Analysis: BAGEL
Hit criterion: Score.1 (Bayes Factor) > 0.0
Study: Behan FM (2019), PMID 30971826

Hits (1179):
EIF3A THOC2 SEC61A1 RPL37A RHEB CSE1L TSLIG1 USP17L5 UBE2D3 TOP2A SRSF3 SRP54 SNRPE SF3B5 SF3B6 RPS7 RPS3 RPS28 RPS23 RPS19 RPS15A RPS15 RPS14 RPS12 RPS11
RPL7 RPL6 RPL5 RPL36 RPL34 RPL30 RPL21 RPL18A RPL17 RPL13 RGPD6 PSMA7 POLR3B POLR2A PHF5A PHB2 PHB1 NPIPA5 NDUFC2-KCTD14 MAD2L1 LCE1E KIF23 H2BC7 H2BC3 HEATR1
DHDDS DARS1 BCL2L2-PABPN1 NOP56 RPL19 RPL23A RPS20 NPM1 RPS21 FAU CPSF3 ACTR10 LSM3 NIFK SARS1 NUTF2 ATP2A2 RIOK1 KIF11 POLR2B GTPBP4 AURKB RPF2 PAK1IP1 NARS1
RCC1 PAFAH1B1 UBA52 LSM5 PUF60 PSMA2 DAD1 PSMC3 RPL8 SNU13 ESPL1 SF3A3 TMA7 SNRPA1 RPL11 MCM7 HSPA9 NCAPG2 LAS1L SOD1 SNRPG PRPF19 COPB2 PLK1 SBDS
PPIL2 PPIAL4G WDR33 H2BC15 GTF2E1 RPL7A INTS6 BANF1 NEDD8 PPIA EIF4A1 POLR1F IMP3 POLR2K RPL36A AARS1 SF3B3 GINS1 TICRR DTL CDC27 FAM86B1 SNRPD3 RPL23 TBC1D3F
RPL27A VARS1 NOP58 PSMB2 POLD1 SUPT16H MCM2 CCNK DBR1 POLR2F SPC24 PSMA6 YBX1 PPWD1 RPL3 LONP1 H3C13 EIF1 RPL10A MAK16 RPA2 DKC1 PKMYT1 RPA3 EIF3B
PLK4 CDC20 CIAO3 RRM1 TONSL MED6 CCT4 TP53RK POLR3A METAP1 SNRPD1 NCBP2 RPS5 ALG2 ABCE1 INTS11 DDX49 UBE2I PRPF38A ATP5F1A PCNA RBM17 YARS1 MED18 QARS1
POLR2C PSMB6 IPO13 WDR43 CDC7 HSPE1 CNOT3 COPS6 XRCC6 DDX21 RPS8 VPS28 IFNL2 EIF3F ISCA1 TSR2 EIF4E PSMD2 HMGCS1 NAA38 NCAPD2 RTCB MDN1 GPN2 TIMM13
RAN RPS4X SRP19 IFITM3 UBL5 MCTS1 COPB1 RPL32 RSL24D1 HAUS3 CLP1 DDOST UFD1 GGTLC2 DYNC1I2 RRP9 ERCC3 WDR3 SEH1L H2AC14 SNRPF EIF3D RPAP1 TBL3 DUT
RBX1 WDR77 RPS27A RHOQ NAA50 CDC16 UBB FCF1 RBMX DDX47 MFAP1 HYPK MED14 SACM1L TUBA1B PNPT1 UTP15 TTC27 COPZ1 PSMA3 PRELID1 CHAF1B POLR3H PCYT1A WDR18
TRMT112 CSNK1A1 RPL15 WDR75 SPC25 PYROXD1 RUVBL2 MED27 RPP38 RFC5 GRWD1 PAM16 PSMB5 EEF1A1 SMU1 ERH MED30 ALG1 SS18L2 H3C14 CCT8 ARIH1 MARS1 RBBP4 ARL2
CARS1 XAB2 PRMT5 IGBP1 NCBP1 PSMA1 PRELID3B RANGAP1 GNL3 RCL1 EIF2B2 SNUPN SRSF7 ARF4 SUPV3L1 RPL26 MRPL57 RPL31 NIP7 ANAPC10 SF1 LSM2 POLR2G NVL RPS10
GGPS1 TUBG1 GTF2E2 TIMM9 LSM4 RPSA NAT10 SKA1 CRNKL1 FIP1L1 NDUFB3 CHEK1 ALG11 COPA CAPZB BUD23 CCT3 RRN3 RRS1 BMS1 ATP5PO PWP2 BRIX1 TXNL4A LSM7
CDK1 TOP3A TUBB USP7 CDK9 ZNHIT2 RBM14 AFG3L2 LARS1 CTCF GTF2B PSMA5 ANAPC1 LTO1 PSMB3 LTV1 RPS9 ISCU MRPL34 PARL CDC23 SSU72 RABGGTB RNMT POP1
VPS25 LETM1 MYC RBBP5 TTC1 SF3A1 NOP16 LSG1 GNL2 SDAD1 TCP1 ELP3 UBTF PCID2 CENPM DDB1 NOL7 TRNT1 PRPF31 CDC123 RTF2 THG1L RIOK2 PPP1CB EIF3I
CCT2 SRSF2 KPNB1 POLR1C PES1 HNRNPL OSGEP TARS1 MED28 NDUFS5 EIF1AX UPF2 COPS5 SKP1 COXFA4 CKAP5 EIF2B4 TFIP11 RPLP0 GRPEL1 DHX37 RPL35A CWC22 COX6C LYRM4
CENPK PSMG4 BIRC5 PGAM4 GTF2A2 TRAPPC3 PSMD12 EEF2 H2AC16 RPP14 NPLOC4 SNRNP35 PSMB7 NUS1 RPS25 HNRNPK CENPC DDX54 ECD RRM2 DHX15 ZBTB35 POLR2H CTDP1 ATP5F1D
KIN SEC13 ELL RPL14 PLGLB2 SART3 C19orf53 CINP POP5 COPS2 RPLP1 RPS13 UPF1 EIF2S3 PSMD6 YRDC RPS18 PRPF38B ZPR1 TPX2 MDM4 HAUS1 SF3A2 EIF3M RAD51
DTYMK DDX56 KNL1 ATP5PB PRPF4 OPA1 MCM5 CIAO2B DDX20 NOP10 RAC1 RPLP2 CDC45 CDC5L PDCD2 RPA1 TIMM44 MED4 H2BC13 DONSON AK6 SMC4 INTS9 EIF4A3 ANKLE2
TUFM NDUFC1 DPH3 TOMM22 VCP FARSA MRTO4 729574 GUK1 RACK1 THOC7 NUF2 CHCHD4 EIF2B3 MOB4 SF3B4 MFN2 KRTAP5-10 SPOUT1 EXOSC6 RPL18 POLR2D U2AF1 KARS1 DHFR
TTC4 UQCRFS1 PSMD13 MED22 COQ4 ELP4 CENPW NAA15 AAMP IMP4 TUBGCP3 RSL1D1 ALG14 CNTNAP3B EXOSC8 SNRPD2 WARS1 ELP6 ANLN UQCRQ FARSB DNAJC19 PSMC5 MRPS35 YAE1
DHFR2 RFC4 BUB3 USP5 TOP1 POTEG HAUS4 RNF20 RPL12 POLR2E GARS1 NUCLEOLIN RBM22 NOC4L CDC37 MRPL45 PSMB1 VDAC1 DDX10 ATR POMP TOPBP1 RPS2 RAD51C NOL6
EIF6 GNB1L BCCIP MYH9 MRPS10 MPHOSPH10 EIF5A TEX10 NDUFB9 GINS2 UBE2L3 ISG20L2 PRC1 EXOSC9 PSMC6 NSF PRAMEF6 SUPT6H ITGB5 RPL7L1 TUBA1C DENR UTP4 WTAP CLNS1A
DHX9 LDHA ERCC2 SNAPC3 PPA1 MED17 KAT8 RARS2 EIF3CL NUBP1 SCAP RPL4 ABCB7 SIN3A GABPA ZNF705D TIPARP SNRNP200 PSMD3 POLR2L NSA2 UTP20 CCT6A GOLGA6A TAFAZZIN
SEC61G DCTN5 MTRF1L RGS13 INTS4 EIF4G1 RPS24 SAMM50 KRTAP9-4 SPCS3 NRF1 DHX16 EXOSC4 CDS2 DNAJC11 MED31 RPL37 NUP93 TANGO6 SUPT5H NDOR1 ATP6V0D1 COPE RUVBL1 MTBP
TRIM49D1 RPL27 PFDN1 ETF1 COPS8 TRAPPC2 DEFB106B HSPD1 SRRT PFDN2 PPP4C UQCR10 DDX18 KRTAP4-11 PGGT1B ATP6V1A TUBGCP4 WFDC9 PHAX WARS2 PDPK1 RPS6 SRSF1 TUBGCP6 EIF3E
GTF2H2C NOC2L RAD1 ZCCHC9 SSRP1 SDE2 RPL13A WDR36 CSK PTTG1 MTG2 XPO1 TRAPPC1 PSMC4 SAE1 ATP5F1C IFNA21 NCAPH2 EPRS1 RBBP8 ATP5MG CCNH CDK11A ERVW-1 EIF1AD
NOPCHAP1 HSP90B1 AKIRIN2 POLR1H SNAPC1 XRN2 NDC80 AGAP5 NEDD1 RRP1 RNPC3 RPS29 HTATSF1 ALDOA YJU2 USPL1 PLA2G10 MAGOH H2BC9 QRSL1 FTSJ3 PRPF40A UTP25 LCE1A RAE1
ACTR2 ELOB BCAS2 RPL22 COX7B TAF1B PSMD14 CENPN VMP1 IGF1R PFDN5 POLR1E EXOSC2 KIF4A UBA1 TBCA MCM3AP TAF1C EXOSC3 CDT1 TMA16 SNAPC2 UTP6 PMF1-BGLAP PNN
MTOR ALG1L1P POLR3C LAMTOR3 RNF113A EXOSC7 MAX GTF2H3 CRCP HAUS7 TERF1 UBR4 WDR12 TINF2 NARS2 MRPL4 NDUFA1 TRAPPC11 NOL10 RPN1 AARS2 LIMS4 NDC1 CHERP RPL35
NUDC HNRNPC HIKESHI MTREX MRPS25 LCE2A RACGAP1 CCT7 DYNC1H1 NUFIP1 NOP14 KRTAP4-8 CHCHD3 AFG2A POLD2 TRIAP1 GPS1 SLC25A3 MPHOSPH6 SF3B2 RRP7A TRMT6 TXNL4B NAPA ABCF1
LSM6 PCF11 DEFB4A UTP11 AFG2B EIF2S1 URB1 MRPL11 MRPL36 ELP1 SCFD1 GABPB1 KRAS SYMPK SNRNP25 SMC1A NUBP2 HAUS8 GPN3 NHP2 PLRG1 MCM3 PRPF8 VARS2 RPP30
GOT2 NDUFAF1 CCDC59 NDUFS8 POLR3K NOL9 H2AC15 TIMM10 MZT1 MRPS34 ARHGAP11A MDM2 RBM19 UXT CIAO1 GSPT1 GEMIN5 GPKOW ATRIP RAMAC GFER LSM11 NOL12 MMS19 PMF1
POLRMT TAF6 TRIM37 MAGOHB RPP40 INTS3 PRMT1 MRPL41 NAA10 RNGTT MCM6 CCT5 BRF1 SENP6 CPSF2 CENPE NLE1 FAM133B PNO1 ADAT3 ORC6 RFT1 PDCD11 NUDT21 SSB
DNAJC8 SNRPC RRAGC PPP1R7 LCE1F NOP9 NDUFB7 DNAJA3 GBF1 POP4 TSR1 KRTAP5-6 ATXN10 SASS6 UQCRC2 SCGB1C1 CHMP2A POLD3 STRAP CHD4 ANAPC2 RFC3 NGDN MRPL37 AIFM1
CRLS1 MOCS3 DGCR8 CHMP7 SLBP MTX2 RPP21 AQR POTEJ NUP160 HNRNPU BRF2 SLC25A26 NOLC1 SUMO2 NDUFV1 DNTTIP2 DCTN4 NOB1 NUP155 BNIP3 ZNF407 THOC5 LUC7L3 NAPG
MRPL10 WDR70 H2BC4 SFPQ TAF1A COPG1 H2AJ GTF2H1 PRORP LPA SARS2 DHPS SAP18 PSMA4 DEFB103A ILF2 DDX52 H2AC20 MAD2L2 NCAPH ATP5PF TMEM183A COX17 SMG6 COPS4
PDSS1 MRPS6 TIMELESS THOC3 C8orf44 MT1A THAP1 POP7 ACTG1 WNK1 EFTUD2 ABT1 PISD POLR1A MRPL21 AHCTF1 CRCT1 POLR1B ANAPC4 RBMXL1 NAE1 CSTF3 SKA3 TUBE1 NMD3
XRCC5 MED20 RPN2 FSAF1 NDUFAB1 KRTAP5-8 USP10 NUP133 PMPCA PSMD4 TAF12 CCNL1 DEFB129 CCNA2 HUS1 KCMF1 RPAP3 H3-4 URB2 PPP1R14B SNRPB WDR5 MRPL39 NAA20 EIF5AL1
CYCS ANGPTL5 WDR74 MRPL40 SSX4 TUBGCP2 ELOC RABGGTA LCE2C GOLGA8M EIF2S2 MRPL32 GPN1 ING3 INCENP NUP98 ISY1 COX5A RAD52 ARCN1 TRAPPC8 TMEM258 RMP24 MRPL38 TMEM242
SPDL1 MAP1LC3B GTF2H4 NUP85 MT1E RBM25 RINT1 MRPS27 ITGAV PSMC1 DDX1 NME6 FBXO5 SMC6 SYS1 EIF2B5 ZWINT RPS16 PKM COX20 ELP2 SCG5 HCFC1 H2AC17 U2AF2
FDX2 ARPC4 DSCR4 PSMD1 RBM8A DNAJC17 TRAPPC5 LGALS9C SF3B1 NDUFA11 KRTAP4-2 AKTIP ZNHIT6 MRPS21 ZNF285 BCL2L1 PDCD5 RBBP6 PGS1 TSLIG3B SLC39A7 EIF2B1 MARS2 ALG13 DDX46
WDR55 PWP1 VPS26A GNL3L WDR1 EGR2 OSTC PSMD11 PCBP1 TFAM ACIN1 SMC3 PSMG3 GEMIN6 ARFRP1 POTEM POM121C NDUFA13 RARS1 STX18 MRPS2 RPF1 EIF3J NCAPG PPP1R10
RNF24 EFL1 NDUFB10 CMPK1 EXOC3 SSX2 PPP4R2 SRRM1 PRDM10 THOC1 VBP1 RRP36 PSMB4 RPL38 TRRAP DDX27 CEP55 BUD31 NDUFB4 MEPCE RTRAF RPTOR WAPL FNTA TEKT4
PRR13 MAT2A VIRMA U2SURP TRMT5 YKT6 ANKRD49 THAP5 TAMM41 MRPL54 CENPI SLU7 HNRNPH1 STIL SCD IGLON5 CNOT7 PYURF H3C15 ATAD1 RAP1B KRTAP5-3 ELAC2 CHORDC1 PDRG1
RBMX2 POU2F1 ICE2 SKA2 SMS XPOT OLA1 ITGA11 RAB1A CFAP298 ARPP19 MRPS14 PABPN1 FKBP1A TIMM29 SDHC URM1 MCM4 PLG NFYC MRPL35 HJURP BANP KRR1 AK2
HMGA1 BOP1 ALDOC PPP2R1A RPL28 TTI2 SINHCAF ECSIT ZNG1A YME1L1 DPY30 RNPS1 MRPL43 COG3 MT1B TCOF1 DDX51 UBA2 DUXA DDX55 CDCA8 SAP30BP MRPS18A CUL3 PER3
NCAPD3 ORC1 H2BC6 NAA25
